# LTA

Organism: Homo sapiens
Source: Harmonizome dataset LINCS L1000 CMAP CRISPR Knockout Consensus Signatures
Set type: gene perturbation
Association: gene-gene associations by differential expression of gene A following perturbation of gene B
Measurement: gene expression by L1000 assay

lymphotoxin alpha. The encoded protein, a member of the tumor necrosis factor family, is a cytokine produced by lymphocytes. The protein is highly inducible, secreted, and forms heterotrimers with lymphotoxin-beta which anchor lymphotoxin-alpha to the cell surface. This protein also mediates a large variety of inflammatory, immunostimulatory, and antiviral responses, is involved in the formation of secondary lymphoid organs during development and plays a role in apoptosis. Genetic variations in this gene are associated with susceptibility to leprosy type 4, myocardial infarction, non-Hodgkin's lymphoma, and psoriatic arthritis. Alternatively spliced transcript variants have been observed for this gene. [provided by RefSeq, Jul 2012] (NCBI Entrez Gene Database, 4049)

Increased expression (249):
CD320 GGH RPS4Y1 MMP9 ABCC4 SYNGR3 GZMK RACGAP1 EIF1AY TSPAN13 AKAP8 GZMA MELK NCAPD3 LSM5 DEGS1 TPSAB1 HMGB3 ZBTB20 PHTF2 SLC26A2 GZMB STEAP1 NPY GET1
HAL SIRT3 CD8A PTCH1 GNG10 SERINC5 LTBP1 CST7 TFF3 SLC37A4 MAD2L1 GTF2H2B THAP12 LGR5 SFTPA2 NETO2 TMPO CEACAM6 FIS1 WASHC4 UBL3 PPP3CA CKAP2 CIT VRK1
PTK2 CENPU RDH11 DCK ELOVL5 CCNA1 SFTPB FRZB CXCL10 MMP1 PLS3 GPR171 FGFR3 NEMP1 NOTCH2NLA NUP107 IL2RB SKP2 CDH1 PPM1B SRP9 BANK1 MGST3 POLE2 ECI2
CCND2 ATP8A1 HNRNPA3 PTGDS FABP5 TPRKB UGT2B17 NUDT1 PCP4 ITM2C COMP FBXO3 CKS2 ACTR6 RPA3 NARS2 ESR1 CDKN3 IKBKE ALG6 TMEM106C NDUFB6 PRMT3 AKR1B1 COMMD8
GSPT2 PLA1A MRPL42 DLGAP5 CNPY3 USO1 FOLH1B TOP2A PGGHG RAMP1 TARP SMC4 PAK1IP1 C4BPA LAMP2 NUP43 DBF4 ANP32E CD2 LBR CCL19 COPS4 TRIM68 MERTK COL5A2
TSPAN7 ZBED5 ISYNA1 CXCL13 PRKCB CLDND1 RCN2 CALCA PHKA2 CELP CTNNAL1 ALOX15B HOXB2 STT3A TMEM41B PFDN4 PCMTD2 PIKFYVE CHEK2 UAP1 CRY1 EFR3A APLP2 ATF1 TMEM106B
RLN1 G3BP2 MPC2 CYP2B6 KLRK1 CACNA2D2 EEF1E1 PTTG1 TKTL1 INSIG1 SUN1 NAP1L1 LANCL1 RLIG1 GSAP CDCA4 BTG3 LTA4H FKBP3 UGT2B15 BCHE ASF1A ATP8B1 GINS1 PRC1
SMC2 ARG1 CTR9 MICAL2 SPINK1 PSMA2 LPAR1 NDUFB1 YTHDF3 FKBP11 AMACR SERPINA4 OSBPL8 NUDT11 PLS1 SEC23A HAUS2 APIP RASL12 NDUFB2 PRF1 FSTL1 PSMD10 RPS26 FBXW12
CNTNAP2 NIPSNAP2 SC5D LEMD3 GNMT SLC22A1 CDK1 RPS6KA5 ITM2B TWF1 EZH2 USP32P2 NCOA2 GNAS LACTB2 MAOA SPDL1 MXRA7 TNFSF13B LARS1 GCLC DPY19L1 FN1 STMN1 WWC3
CD9 CLINT1 KDM5D SYNE1 COXFA4 ECT2 COX7A2 LTB CCNF CNIH4 SLC38A4 SACS KAT2B SNRPG S100A10 CCR5 CROCCP2 METTL5 CTSV ZNF721 TMEM168 FUCA1 PTGES3 SDHAF3

Decreased expression (250):
SSBP2, MX1, CRABP2, TCTA, IFIT1, MVP, IFI44, ISG15, GABRP, EEF1A2, S100P, KRT7, MGLL, ABLIM1, CA2, FABP4, IFI44L, KRT23, TIMM22, MX2, IFIT3, HNMT, PROM1, AKAP12, CXCL12,
TM4SF1, CRYAB, MFAP5, RTN2, KRT19, ARHGEF3, RRAGD, AOX1, ASS1, TFF1, GUCY2C, SFRP1, GAS1, HERC6, PLIN2, LTF, IRF7, UCP2, TWF2, SOX9, KYNU, MT1X, TP53I3, NID1, NEBL,
DHRS2, PDE8B, DCN, SRPX, METRN, RND3, CDKN1A, KLF6, CHST15, KLF4, OXTR, ACOX2, PDZK1IP1, ADGRE5, PEG3, SERPINA5, FBP1, LGALS3BP, ADAMTS5, CNR1, AKR1C3, RRAGA, LCP1, SOBP, AMDHD2,
PMP22, AZGP1, PLXNB2, BAX, MAOB, NCOA3, PCSK1N, SLC67A1, ZDHHC6, IFI6, CCN2, LHFPL2, MT1H, ETFB, WNT5A, FHL1, DLK1, MMP7, H1-10, FLNA, SLC2A10, LYZ, SLC38A1, IFI35, NR2F1,
MT1HL1, CARMIL1, TYMP, POLDIP2, TNFSF10, NEU1, IER5, DDX11, SGK1, POU2AF1, SUPV3L1, MYL9, CX3CL1, F3, PSMB8, ID4, LAMA2, MT1G, SORBS2, FMO1, TUFT1, CD40, IL15, FGF9, IFI27,
FCGBP, SLC7A7, SP100, ZYX, MT1E, INSM1, TUBB2A, RGCC, STC1, CRIP1, POR, LY96, PPP1R15A, IDH2, TRPS1, PLK2, CLDN8, CLDN10, FOLR1, PLEKHM1, TLK2, CTSA, AQP3, IRAK1, RFTN1,
EPB41L1, FLRT3, OBSL1, ALCAM, UBE2L6, OAS3, TIMP4, TNFSF13, IGLL1, HLA-F, GPC3, DKK1, OAS2, SLC12A1, LGALS9, SGCE, SULT1A1, MT2A, RRP12, ZNF91, INSR, SLC43A3, DNAJC12, CRK, PLCL1,
IRF9, BID, ISG20, SDC1, KCNN4, MME, CD36, CHST7, SERPING1, PSCA, CRIP2, VLDLR, RNF167, PLXND1, EIF5A, RNASET2, NINJ1, CX3CR1, ABCA8, HS2ST1, DUSP1, HSPB1, LAT2, ORC1, IGFBP2,
TMCC1, ATP1A1, NPAS2, SOSTDC1, PAPSS2, HERC5, SP110, ANPEP, CHRDL1, SIX2, CD74, TFRC, SERPINB5, SCGB2A1, FDXR, COL9A3, ITPKB, CDC42EP1, ALDH3B1, HSPA6, SPTBN1, HMOX1, TENT5A, ECHS1, PIP,
MBD2, CLIP2, CADPS2, GNAI2, IFRD2, GPER1, SLPI, ETHE1, GFUS, P4HA2, KLF7, ALB, PDK4, RIGI, APOL1, TNFRSF17, TARBP1, OLFML1, BTG2, IFIH1, ZEB1, UGT2B28, RBMS1, MYBPC1, H2AC6

Link: https://ncbi.nlm.nih.gov/gene/4049
